Set: CRCGN010_HEPG2_24H:L24
Species: Homo sapiens
Database: Harmonizome dataset Carcinogenome Chemical Perturbation Carcinogenicity Signatures
Description: sulfuric acid compound with 2-methyl-1,4-benzenediamine (1:1) 0.65 um perturbation at 24 h in HEPG2 (Carcinogenome)
Set type: small molecule perturbation
Association: gene-small molecule perturbation associations by differential expression of gene following small molecule perturbation
Measurement: gene expression by L1000 assay

Increased expression (29):
- P4HTM (prolyl 4-hydroxylase, transmembrane)
- NUDT9 (nudix hydrolase 9)
- LOC122526780 (uncharacterized LOC122526780)
- SKIC2 (SKI2 subunit of superkiller complex)
- BPHL (biphenyl hydrolase like)
- DFFB (DNA fragmentation factor subunit beta)
- FRS2 (fibroblast growth factor receptor substrate 2)
- CNPY3 (canopy FGF signaling regulator 3)
- STAP2 (signal transducing adaptor family member 2)
- PYGL (glycogen phosphorylase L)
- BTK (Bruton tyrosine kinase)
- CSK (C-terminal Src kinase)
- CCL2 (C-C motif chemokine ligand 2)
- DYRK3 (dual specificity tyrosine phosphorylation regulated kinase 3)
- TGFBR2 (transforming growth factor beta receptor 2)
- GATA2 (GATA binding protein 2)
- PRUNE1 (prune exopolyphosphatase 1)
- ZNF589 (zinc finger protein 589)
- PLCB3 (phospholipase C beta 3)
- GPC1 (glypican 1)
- MCM3 (minichromosome maintenance complex component 3)
- EGF (epidermal growth factor)
- CEP57 (centrosomal protein 57)
- LOC124904942 (uncharacterized LOC124904942)
- EGFL8 (EGF like domain multiple 8)
- SCYL3 (SCY1 like pseudokinase 3)
- HLA-DMA (major histocompatibility complex, class II, DM alpha)
- AGL (amylo-alpha-1,6-glucosidase and 4-alpha-glucanotransferase)
- MYLK (myosin light chain kinase)

Decreased expression (18):
TLR4, ACOT9, CD320, WASHC4, G3BP1, DDIT4, CAB39, TOR1A, PLEKHJ1, CCNB2, FBXL12, HYOU1, CDKN1B, PKIG, PDLIM1, SNX11, VDAC1, TUBB6
